GADD45A
Homo sapiens, Harmonizome dataset CM4AI KOLF21J CRISPRi Gene Perturbation Atlas

growth arrest and DNA-damage-inducible, alpha. This gene is a member of a group of genes whose transcript levels are increased following stressful growth arrest conditions and treatment with DNA-damaging agents. The protein encoded by this gene responds to environmental stresses by mediating activation of the p38/JNK pathway via MTK1/MEKK4 kinase. The DNA damage-induced transcription of this gene is mediated by both p53-dependent and -independent mechanisms. Alternatively spliced transcript variants encoding distinct isoforms have been found for this gene.[provided by RefSeq, Dec 2010] (NCBI Entrez Gene Database, 1647)

Set type: gene perturbation
Association: gene-gene perturbation associations by differential expression of gene A following perturbation of gene B
Measurement: gene expression by RNA-seq

Increased expression (258):
ENPP3, EPPIN, NACA2, ZNF99, TMPRSS4, TFF3, PDE1B, MT1M, OR2A1, PTGER1, SLC23A3, SP100, P2RY13, SAA1, APOH, PRR4, CCDC83, LRRC32, CFHR3, SLC10A4, EVPL, PLN, SMIM31, KLF9, SLC26A4,
BHLHA15, TCEA3, UNC93A, PKD1L1, RTBDN, ARPC1A, AZGP1, SLC46A2, UGT1A6, KLRK1, TNFSF15, OR8A1, CD19, PGAM4, NR1I3, DNASE1L2, SGPP2, GJB4, PARP10, LRRC66, VSX1, SPACA1, LGALS4, PGBD2, ASGR1,
TMC3, CSNK2A3, SLC22A7, NR4A3, MISP, OC90, LRRC53, FAM90A1, MSC, TUBB1, TAS2R8, TRPV5, GMFG, SPNS2, FABP12, LACTBL1, OLIG1, SPATA31H1, FMO5, MLN, RGMA, ABCC12, IQCF1, IFIT1B, MYPN,
FCMR, GPR37L1, TBX10, STX11, DNAAF1, SPAAR, IHO1, NFILZ, TAFA3, CALHM5, RTL9, PLAAT2, HTD2, DERPC, MGAT4D, WNT9B, ARMC12, FGFBP2, SYCP1, PIGZ, TMPRSS11D, IL4I1, CXCL13, CEMP1, FGD2,
USP26, SCGN, MS4A4E, ELAVL3, SCRG1, CELA2A, SLC9A3, APOBEC4, RUNX3, CAPRIN1, GZMM, NHLRC4, VSX2, TNFRSF19, PCDHA3, ADGRE3, BTBD18, SERINC4, OCM, LY96, GNA15, ITGB3, ANKRD52, TPPP2, KRT3,
APOD, ALAS2, ACSBG2, OSGEPL1, NGFR, KIF4B, PLA2G12B, CRHBP, ABHD1, SLCO2B1, OPRK1, SPATA3, SULT2A1, SLC6A13, OR4A16, CALHM1, IRGM, TEKT5, HOPX, NLRP14, CXCR6, CNGB3, P2RX3, SYNE3, EBLN1,
HLA-DQA1, EXTL1, NT5C1A, CARD9, PENK, PCDH20, TMPRSS12, XCR1, PPP1R3G, ADAM12, ACSM2A, CXorf58, LANCL3, TTC24, BRIP1, KIF19, IRX1, NFE2, SLC17A3, ZNF831, GOLGA8R, FAM81B, RTN4RL1, IDI2, PLGLB2,
ADGRF5, LST1, BCL2L15, TCAP, SH2D1A, SH2D1B, PXT1, KCNA5, CD80, APOL6, ERVV-1, AQP1, ORM2, RNF224, ST6GAL2, ARHGEF6, FNDC7, TMEM151A, CA7, NMBR, CTCFL, ABCC5, HEATR1, WIZ, ERCC4,
CHID1, TRIP10, SASS6, SLC44A5, ZSCAN29, PWWP3B, CCDC180, TBX22, C1orf87, NID1, MBD2, SNRNP25, MKRN1, MEF2D, LRRC8C, TMEM132B, CYP27C1, CCDC107, TMEM168, CDH6, RPS6KA2, DMWD, DCP1A, ZNF565, MED28,
ACTR1B, C1orf54, CTRL, ELP4, CNPY3, PTBP2, OCEL1, ZBTB9, EPC2, ZSCAN18, ANKRD50, TPP1, CNTN5, PI4KB, RHOC, COL9A3, GART, KRABD3, KLF16, EIF4A1, PLEKHG4, IBA57, LDAH, USP12, BANK1,
SSR1, SIPA1L1, BTF3, ZDHHC20, FAM219B, NOL4, HAGH, SSH3

Decreased expression (146):
SLC22A14, PFN4, GAS1, PHF12, LMO2, SCN5A, BCO2, SCCPDH, ANXA1, IL17D, ADAM29, GABRG1, SOX7, ARGFX, PARVG, MLLT3, SCN3B, CATSPER4, CEACAM16, PLA2G4E, MS4A13, SGK2, NRGN, BMP8B, CACNA1I,
PANX1, C6orf58, TSEN15, FOXA2, CATSPERD, SHISA7, TOR4A, ZNF575, COL15A1, SCN7A, ZNF512B, HBZ, ZNF304, DNAI1, ZNF843, SLC47A2, NFIX, FAM209B, SCNN1G, VWA7, HLX, RANBP3L, VEGFD, NPFFR1, IL21R,
TTC22, TMIGD3, ABCC6, MAMDC4, SEMG1, CXCR4, XKR3, FBXO24, ZNF514, FMC1, MTX2, PPP1R17, PDXDC1, H2BC13, FOXL2, CAPN10, TBC1D24, ZYX, APCDD1L, SKP2, TMSB10, SPRYD3, MINAR1, ANKRD65, RPS17,
FAM217A, PDRG1, TRIO, GMFB, ZNG1B, SLX4IP, MLH3, EPHA6, ABAT, CARHSP1, RPL22L1, STK39, AKT3, EIF5A2, TSLP, FAM86B1, CLMP, RAD54L, ZEB2, SMG7, NR1I2, TMEM63B, CCL2, SYT11, CRYAB,
NOS1AP, NCOA5, GALNT3, RPLP1, SH3KBP1, TGFBR3L, H2AC25, DAP, ARF6, MKLN1, TMEM11, CCNE2, HPS6, ZNF253, RAD54L2, PDE5A, FLYWCH2, AGFG2, NDNF, DLG5, ATP6V1B2, PIMREG, WIPF3, LMO3, SKP1,
WDTC1, GTF2E1, ZGRF1, WIPF1, SHISA9, PSAP, MAP1B, KLHL11, MMP16, RNF145, DENND4B, CSNK1A1, POLR2A, ALKBH2, SLC35D4, SLC39A14, DDX60, PRRC2A, UFC1, SCYL2, SDHAF4
